Organism: Homo sapiens
Source: Harmonizome dataset Tahoe Therapeutics Tahoe 100M Perturbation Atlas
Set type: drug perturbation
Association: gene-drug perturbation associations by differential expression of gene following drug perturbation
Measurement: gene expression by RNA-seq

Increased expression (100):
NRIP1 HSP90AA1 DCBLD2 SMAD3 ABTB2 ARHGAP26 MACF1 HIVEP2 MUC4 SIPA1L1 ZSWIM6 ETV6 RAD51B MACC1 EFNA5 SEPTIN9 IMMP2L PLSCR1 TGM2 TJP1 HSP90AB1 INPP4B PLAT HDAC9 GMDS
APLP2 SLC12A2 TNIP1 FHIT ANXA11 DNAJC5 LPP SKAP2 NFKB1 SAMD12 NR3C1 IFIT3 TRAPPC9 PCLO GPHN TNFAIP2 DHRS3 LATS2 MX1 SLC35F3 TRIO MTAP VPS13B MEIS2 MYH9
LCN2 SGMS2 TBC1D8 CMSS1 NEDD4L TAS2R14 DOCK1 TRIM44 SMC1A ZBTB20 IFIT2 MGST1 PLOD2 CDK6 HNRNPA2B1 EIF4G1 EGFR HSPA8 ANK3 FAF1 RABGAP1L RUNX1 CTNNA1 ST3GAL1 SMURF2
DIAPH1 NFIB CASK CTBP2 ENO1 MX2 SPECC1L FLNA SIK3 ABL2 CEP128 WNK1 MECOM SYNE2 TGFB2 APP IQCJ-SCHIP1 EIF3A MYEOV HUWE1 TEAD1 HSPD1 ZBTB38 SHROOM3 SPIDR

Decreased expression (100):
- GAPDH (glyceraldehyde-3-phosphate dehydrogenase)
- PTMA (prothymosin alpha)
- TMSB10 (thymosin beta 10)
- NDRG1 (N-myc downstream regulated 1)
- ERO1A (endoplasmic reticulum oxidoreductase 1 alpha)
- TPT1 (tumor protein, translationally-controlled 1)
- TMSB4X (thymosin beta 4 X-linked)
- FN1 (fibronectin 1)
- YWHAZ (tyrosine 3-monooxygenase/tryptophan 5-monooxygenase activation protein zeta)
- RPL35A (ribosomal protein L35a)
- RPL23 (ribosomal protein L23)
- NPEPPS (aminopeptidase puromycin sensitive)
- LMO7 (LIM domain 7)
- TXNIP (thioredoxin interacting protein)
- LY6E (lymphocyte antigen 6 family member E)
- P4HA1 (prolyl 4-hydroxylase subunit alpha 1)
- F3 (coagulation factor III, tissue factor)
- AHNAK (AHNAK nucleoprotein)
- PABPC1 (poly(A) binding protein cytoplasmic 1)
- HSPA5 (heat shock protein family A (Hsp70) member 5)
- CD2AP (CD2 associated protein)
- MEF2A (myocyte enhancer factor 2A)
- S100A6 (S100 calcium binding protein A6)
- UGCG (UDP-glucose ceramide glucosyltransferase)
- RPS6 (ribosomal protein S6)
- HSP90B1 (heat shock protein 90 beta family member 1)
- EIF1 (eukaryotic translation initiation factor 1)
- GPRC5A (G protein-coupled receptor class C group 5 member A)
- PGK1 (phosphoglycerate kinase 1)
- CD47 (CD47 molecule)
- LAMB3 (laminin subunit beta 3)
- WSB1 (WD repeat and SOCS box containing 1)
- TPI1 (triosephosphate isomerase 1)
- RPLP1 (ribosomal protein lateral stalk subunit P1)
- RPS19 (ribosomal protein S19)
- KRT17 (keratin 17)
- KDM3A (lysine demethylase 3A)
- RICTOR (RPTOR independent companion of MTOR complex 2)
- ANXA2 (annexin A2)
- FTL (ferritin light chain)
- RPS21 (ribosomal protein S21)
- NT5C2 (5'-nucleotidase, cytosolic II)
- TSC22D2 (TSC22 domain family member 2)
- HERC4 (HECT and RLD domain containing E3 ubiquitin protein ligase 4)
- OGA (O-GlcNAcase)
- NUCKS1 (nuclear casein kinase and cyclin dependent kinase substrate 1)
- RPL8 (ribosomal protein L8)
- SOX4 (SRY-box transcription factor 4)
- S100A10 (S100 calcium binding protein A10)
- CANX (calnexin)
- RPL34 (ribosomal protein L34)
- HMGA1 (high mobility group AT-hook 1)
- SLC25A36 (solute carrier family 25 member 36)
- IGF2BP2 (insulin like growth factor 2 mRNA binding protein 2)
- FTH1 (ferritin heavy chain 1)
- RBPJ (recombination signal binding protein for immunoglobulin kappa J region)
- TMEM123 (transmembrane protein 123)
- DDIT4 (DNA damage inducible transcript 4)
- GNAS (GNAS complex locus)
- PICALM (phosphatidylinositol binding clathrin assembly protein)
- KLF6 (KLF transcription factor 6)
- ANLN (anillin, actin binding protein)
- HIF1A (hypoxia inducible factor 1 subunit alpha)
- RPS24 (ribosomal protein S24)
- CAV1 (caveolin 1)
- RIOK3 (RIO kinase 3)
- ZFP36L1 (ZFP36 like 1 zinc finger CCCH-type)
- MBOAT2 (membrane bound glycerophospholipid O-acyltransferase 2)
- RPL19 (ribosomal protein L19)
- KDM2A (lysine demethylase 2A)
- HLA-B (major histocompatibility complex, class I, B)
- WDR45B (WD repeat domain 45B)
- ANXA1 (annexin A1)
- ESYT2 (extended synaptotagmin 2)
- RLF (RLF zinc finger)
- LGALS3 (galectin 3)
- FCHSD2 (FCH and double SH3 domains 2)
- RPL32 (ribosomal protein L32)
- EMP1 (epithelial membrane protein 1)
- RPS13 (ribosomal protein S13)
- RBM39 (RNA binding motif protein 39)
- HLA-A (major histocompatibility complex, class I, A)
- RPL12 (ribosomal protein L12)
- RPS14 (ribosomal protein S14)
- ELF3 (E74 like ETS transcription factor 3)
- DAPK1 (death associated protein kinase 1)
- SULF2 (sulfatase 2)
- GOLGA4 (golgin A4)
- PTBP3 (polypyrimidine tract binding protein 3)
- SETD5 (SET domain containing 5)
- PPDPF (pancreatic progenitor cell differentiation and proliferation factor)
- LDHA (lactate dehydrogenase A)
- RPL36 (ribosomal protein L36)
- S100A11 (S100 calcium binding protein A11)
- ARHGEF3 (Rho guanine nucleotide exchange factor 3)
- RPS25 (ribosomal protein S25)
- KMT2E (lysine methyltransferase 2E (inactive))
- FNBP1L (formin binding protein 1 like)
- IFITM3 (interferon induced transmembrane protein 3)
- RPS23 (ribosomal protein S23)

Gene list: Retinoic acid_Panc 03.27
Retinoic acid perturbation in Panc 03.27 cell line (Tahoe Therapeutics)
